# Fibroblasts Cholesteatoma Activate Osteoclasts GSE116142 1

Organism: Homo sapiens
Source: Enrichr library RNAseq Automatic GEO Signatures Human
Set type: genes differentially expressed between conditions of a GEO RNA-seq study

Up-regulated or higher (250):
PIM1, COL3A1, RASGEF1B, DNAJB11, NABP1, ZMPSTE24, UBE2J1, IDH2, CXCL1, NR4A2, HSPA5, EGFL6, STAT1, FNDC3B, KRAS, COL4A1, SMPDL3A, SLC31A1, TMED7, FOSL2, PRDX4, CALU, ADAMTS2, LGMN, PFKFB3,
ZNF331, TUBA1C, RAB1A, CTSB, EOGT, H1-5, RAI14, ARF4, GNA15, CPEB4, LOXL2, CD164, SINHCAFP3, ATAD3C, CLTC, PLAU, UBE2K, FABP5P7, SAT1, MSR1, CD55, LIMS1, TAF13, MARCKS, ATP6V1A,
GADD45B, COL5A1, SGK1, ACSL4, MAPK1IP1L, CH507-42P11.8, POMP, SUSD6, TMEM263, CXCL2, EI24, PHACTR1, ELL2, AKIRIN1, TFRC, SPCS3, HEPACAM, IKBIP, ADAM9, TSPAN3, SRGN, SLC19A2, GNG10, SLC16A6, STX18,
PSME4, FTH1, SPPL2A, GK, SLC7A5, ATP6V0E1, SDC1, DUSP3, ERO1A, SURF4, BPNT2, PLIN3, CERT1, COL11A1, CCN2, SDC2, OVCA2, KCNJ15, HEXB, TGM2, YPEL5, ST3GAL1, TNFSF13B, ARPC2, JDP2,
CCPG1, REEP3, SKIL, TMED2, ACBD5, TTYH3, CTSL, SLC2A3, RAB2A, TGFBR1, BCL3, CYCS, TMEM70, CEBPB, PPRC1, MME, SRSF6, LRRC59, ARSG, BTG2, DNAJB9, SEMA4A, ZFAND5, MS4A7, UGCG,
RRP12, NETO1, ITGB2, CXCL8, SYAP1, ASPN, ARPC4, FCHO2, ATP2A2, TP53INP1, CHSY1, ARL8B, RALA, PDPN, CAPZA2, PGM2L1, NUS1, RHOQ, LUM, NUP58, SPARC, FN1, CD83, ATP13A3, GPCPD1,
PRDM1, RPL22L1, RPN2, BHLHE40, ERLEC1, TMEM165, ANOS1, CD86, TXNDC5, GSR, HIF1A, RPS6KA6, COL5A2, EIF4A3, TNFAIP3, TMEM33, SRP19, PLOD2, VMP1, PLK3, GPD2, BCAT1, RAP2B, TMED5, DYNLT3,
ATAD1, TRIB1, RWDD4P2, LAMP2, EPHB2, EGR2, COL4A4, SSH1, SQSTM1, IGHV3-48, SERP1, LITAF, LPL, TMED10, ZDHHC20, PLTP, MAN2A1, SOCS3, FKBP11, ALPK2, IER3IP1, SLC16A3, CAPZA1, DUXAP9, PLAUR,
LPAR4, ATP6V1C1, CCN1, FAM107B, KPNA2, MTHFD2, NAMPT, ZMAT3, PTP4A1, B4GALT1, SERPINE1, PPP1R15B, ITGB1, CMTM6, SPRED1, TGIF1, MCL1, XBP1, KIFC3, NFKBIE, ATF3, ADAMTS4, CA2, MMP19, C1QB,
OSTC, UPP1, SLC1A3, ALCAM, LEPROTL1, SUB1, MMP1, ARL4C, FAM3C, NETO2, ICAM1, GASK1B, GALNT1, CHMP1B, UBE2D1, PTP4A2, MDM2, SBNO2, CDK2AP1, CYP1B1, TANK, TNFRSF21, NIPA2, PAIP1, MT2A

Down-regulated or lower (250):
ABCA10, ABCA6, ABCB1, ABCC9, ABI3BP, AC013461.1, AC026348.1, AC090094.1, AC138969.4, ACACB, ACKR1, ADAM33, ADAMTS10, ADCY4, ADCYAP1R1, ADIRF, AHNAK, AHNAK2, AIF1L, AIMP1P1, AL513122.1, AMOTL1, AMY2B, ANGPTL5, ANGPTL7,
ANK2, ANKRD27, ANKRD29, AOC3, AOX1, AP3M2, APOL3, ATOH8, AXIN2, BCAM, BCL2, BTBD8, C14orf132, C1orf115, CACHD1, CACNB4, CAMKK2, CAPN6, CAV1, CBX7, CCL19, CCL21, CD34, CDH19, CDR1,
CFH, CGNL1, CLDN5, CLEC10A, CLIC2, CLK4, CLSTN3, CLU, CMYA5, COBLL1, CSPG4P12, CTAGE6, CTD-2192J16.20, DIPK2B, DMD, DNM1, DNMBP, DPT, DPY19L2P2, DYNC2I1, EDNRB, ELOVL7, EMCN, EN1, EXOSC2,
EZH1, FAM107A, FAM241A, FGF13, FIBIN, FPGT-TNNI3K, FRMD3, FRY, GABBR1, GALNT16, GAS7, GIMAP4, GIMAP6, GIMAP7, GIMAP8, GLDN, GPD1L, GRIK3, GSN, GSTM2, GUSBP1, H1-0, H2AC19, HOMER2, IFITM1,
IFT172, IGFBP6, IL16, IL33, INHBB, ISM1, ITIH5, JAG1, KCNT2, KIT, KLHL3, KRT222, LAMA2, LAMC3, LAS1L, LGI4, LIFR, LRATD2, LRIG3, LSAMP, LTBP3, LUC7L3, MAGI3, MAMDC2, MATN2,
MCTP1, MCTP2, MEOX2, MESTP1, MFAP4, MFGE8, MOXD1, MRGPRX2, MRPS18B, MRTFB, MS4A2, MYH11, MYO5C, MYRIP, NAV3, NCKAP5, NDRG2, NEURL1B, NFIX, NHSL2, NPDC1, NPHP3-ACAD11, NR3C2, NRN1, NRXN1,
NTRK2, OBSCN, OLFM1, OPHN1, PAK3, PARD3B, PCDH19, PDE2A, PDK4, PER3, PFN1P2, PGM5, PKP4, PLCB4, PLEKHH2, PLP1, PLXNA4, PMP22, PNISR, POLR1HASP, PPARGC1A, PPL, PRKG2, PTGFR, PTGIS,
PTGR3, PYROXD2, RAMP2, RASEF, RNF169, RNPC3, ROBO1, RP1-161N10.1, RP11-1070B7.3, RP11-231C18.3, RP11-641D5.1, RP11-673E1.3, RP11-903H12.5, RUNX1T1, SCARA5, SCN7A, SEMA3C, SEMA3G, SHE, SHOC1, SHPRH, SLC25A27, SLC9A4, SLIT3, SMAD1,
SNCG, SNED1, SOD3, SOX13, SP5, SPARCL1, SPTBN1, SRPX, SRSF5, SSC5D, STARD5, STARD9, STMN2, STUM, SYNE1, SYNE3, TACR1, TCEA3, TCEAL2, TCEANC2, TCP11L2, TGFBR3, TIMP3, TNXB, TPSAB1,
TPSB2, TRIP10, TSHZ1, TSHZ2, TULP3, TWIST2, TXNIP, USP53, VAMP2, VSTM4, ZCCHC14, ZDHHC4P1, ZFPM2, ZNF251, ZNF385B, ZNF385D, ZNF470, ZNF471, ZNF483, ZNF510, ZNF514, ZNF594, ZNF600, ZNF737, ZNF862

Study: GSE116142
